# Clonidine (hydrochloride)_HS-578T

Organism: Homo sapiens
Source: Harmonizome dataset Tahoe Therapeutics Tahoe 100M Perturbation Atlas
Set type: drug perturbation
Association: gene-drug perturbation associations by differential expression of gene following drug perturbation
Measurement: gene expression by RNA-seq

Clonidine (hydrochloride) perturbation in HS-578T cell line (Tahoe Therapeutics)

Increased expression (100):
MYH9, COL6A3, VEGFA, PLOD2, SPOCK1, SPARC, PLEC, TRIO, HIVEP2, MT2A, MSN, MYO10, SDC2, PDIA6, PPP1R15A, ZSWIM6, RPS2, PABPC1, RPL3, COL5A1, COL6A1, LAMC1, P4HB, BNIP3L, BRD2,
HYOU1, NDRG1, DST, NFE2L1, MACF1, EGFR, HSP90AB1, SPTBN1, MAP4K4, SFPQ, PICALM, FNDC3B, ANKRD11, HDAC9, B2M, SLC4A7, TMF1, FBN1, UBR5, COL7A1, CDH13, NAV2, HSPA8, WWTR1, CALD1,
ZBTB38, PKM, NOTCH2, GOLGB1, IGF2BP2, EIF4G1, HSP90B1, NPM1, HILPDA, SRRM2, JARID2, ASAP1, MRTFA, TSC22D2, ASPH, FMNL2, COL6A2, SLC38A2, HNRNPA2B1, BRD4, NEK10, HNRNPA1, KCNMA1, ZMIZ1, RUNX1,
FLNA, PPP6R3, CHD1, PCBP2, SETD5, COPA, EEF2, SQSTM1, HNRNPDL, RPS6, BNIP3, ADAM19, CCNY, TNIP1, MGAT5, DSPP, FXR1, OPTN, AGAP1, RND3, CSNK1A1, KHDRBS3, FAM107B, TNS1, JAG1

Decreased expression (100):
FN1, HSPA5, COL1A1, CXCL8, TIMP3, VIM, GAPDH, IGFBP3, TPM4, COL1A2, PAPPA, IER3, DPYD, TM4SF1, ATP13A3, SERPINE1, FTH1, OSMR, LOXL2, PSD3, TMSB10, TFPI, F3, DPYSL3, PARP14,
LMAN1, CD44, RPL35A, ZBTB20, LOX, TRPS1, ANXA2, NAMPT, PDE4D, PRELID2, P4HA2, NFKBIZ, CANX, KLF7, STAT1, LTBP1, PTGS2, ELL2, COL3A1, SERPINE2, SLC7A2, CAVIN1, ITGA5, SBF2, HMGA2,
STC1, RRBP1, ACTG1, RIPK2, PALLD, TPT1, KLF6, MAML2, SEMA5A, HIF1A, RAD21, TNFRSF10B, BZW1, SLC39A14, TMEM263, GNAS, POSTN, CLIC4, ARPC2, FKBP10, LGALS1, RNF168, IL6ST, TMSB4X, LDHA,
PJA2, TUBB, ANKIB1, AP3B1, NRP1, SCD, ICAM1, LOC112694756, TMEM158, PLSCR1, PXDN, SRGN, NKAIN3, SEMA4B, PPP2R3A, SLC5A3, RPS24, SULF1, HLA-B, MARCKS, S100A6, COPB2, MON2, BHLHE40, MX2
